CRCGN016_MCF10A.TP53.M_24H:M11
Homo sapiens, Harmonizome dataset Carcinogenome Chemical Perturbation Carcinogenicity Signatures

dibromomannitol 33.27 um perturbation at 24 h in MCF10A.TP53.M (Carcinogenome)

Set type: small molecule perturbation
Association: gene-small molecule perturbation associations by differential expression of gene following small molecule perturbation
Measurement: gene expression by L1000 assay

Increased expression (10):
CCP110, KLHL21, SNX11, KIF5C, IGHMBP2, TBPL1, CNRIP1, RRS1, ACAA1, IARS2

Decreased expression (12):
CCNB1, MRPS2, ADH5, PAEP, NGRN, SEC16A, PPP1R26, ERBB2, LRPAP1, CDX2, SLC7A5, GRN
